Sodium Salicylate_HT-29
Homo sapiens, Harmonizome dataset Tahoe Therapeutics Tahoe 100M Perturbation Atlas

Sodium Salicylate perturbation in HT-29 cell line (Tahoe Therapeutics)

Set type: drug perturbation
Association: gene-drug perturbation associations by differential expression of gene following drug perturbation
Measurement: gene expression by RNA-seq

Increased expression (100):
- FTL (ferritin light chain)
- RPLP1 (ribosomal protein lateral stalk subunit P1)
- EZR (ezrin)
- PABPC1 (poly(A) binding protein cytoplasmic 1)
- GAPDH (glyceraldehyde-3-phosphate dehydrogenase)
- LMO7 (LIM domain 7)
- EEF2 (eukaryotic translation elongation factor 2)
- HSP90B1 (heat shock protein 90 beta family member 1)
- FOSB (FosB proto-oncogene, AP-1 transcription factor subunit)
- ERRFI1 (ERBB receptor feedback inhibitor 1)
- RPL35A (ribosomal protein L35a)
- HSP90AB1 (heat shock protein 90 alpha family class B member 1)
- TNFRSF21 (TNF receptor superfamily member 21)
- VEGFA (vascular endothelial growth factor A)
- PELI1 (pellino E3 ubiquitin protein ligase 1)
- KMT2E (lysine methyltransferase 2E (inactive))
- HIVEP2 (HIVEP zinc finger 2)
- NTN4 (netrin 4)
- WNK1 (WNK lysine deficient protein kinase 1)
- ITPKC (inositol-trisphosphate 3-kinase C)
- HSP90AA1 (heat shock protein 90 alpha family class A member 1)
- LYZ (lysozyme)
- MBNL2 (muscleblind like splicing regulator 2)
- RPS19 (ribosomal protein S19)
- ADARB1 (adenosine deaminase RNA specific B1)
- NCEH1 (neutral cholesterol ester hydrolase 1)
- APLP2 (amyloid beta precursor like protein 2)
- RPS16 (ribosomal protein S16)
- HSPD1 (heat shock protein family D (Hsp60) member 1)
- RB1CC1 (RB1 inducible coiled-coil 1)
- BRD2 (bromodomain containing 2)
- LOC112694756 (uncharaterized LOC112694756)
- ARHGEF12 (Rho guanine nucleotide exchange factor 12)
- FBXO32 (F-box protein 32)
- PLOD2 (procollagen-lysine,2-oxoglutarate 5-dioxygenase 2)
- SPTBN1 (spectrin beta, non-erythrocytic 1)
- TOP2A (DNA topoisomerase II alpha)
- INTS6 (integrator complex subunit 6)
- ERO1A (endoplasmic reticulum oxidoreductase 1 alpha)
- EXT1 (exostosin glycosyltransferase 1)
- KTN1 (kinectin 1)
- RPL23 (ribosomal protein L23)
- MYOF (myoferlin)
- PPP1R15A (protein phosphatase 1 regulatory subunit 15A)
- POTEF (POTE ankyrin domain family member F)
- HNRNPA1 (heterogeneous nuclear ribonucleoprotein A1)
- GPRC5A (G protein-coupled receptor class C group 5 member A)
- PDZD8 (PDZ domain containing 8)
- KRT20 (keratin 20)
- ARHGAP29 (Rho GTPase activating protein 29)
- YWHAG (tyrosine 3-monooxygenase/tryptophan 5-monooxygenase activation protein gamma)
- NFAT5 (nuclear factor of activated T cells 5)
- PLEC (plectin)
- AFF1 (ALF transcription elongation factor 1)
- EEF1G (eukaryotic translation elongation factor 1 gamma)
- SEPTIN7 (septin 7)
- CENPF (centromere protein F)
- MBNL1 (muscleblind like splicing regulator 1)
- P4HB (prolyl 4-hydroxylase subunit beta)
- RPS25 (ribosomal protein S25)
- FAM13A (family with sequence similarity 13 member A)
- MKI67 (marker of proliferation Ki-67)
- PCBP2 (poly(rC) binding protein 2)
- ZNF292 (zinc finger protein 292)
- RIOK3 (RIO kinase 3)
- GCNT3 (glucosaminyl (N-acetyl) transferase 3, mucin type)
- GOLGA4 (golgin A4)
- NUCKS1 (nuclear casein kinase and cyclin dependent kinase substrate 1)
- LCOR (ligand dependent nuclear receptor corepressor)
- UACA (uveal autoantigen with coiled-coil domains and ankyrin repeats)
- DIAPH1 (diaphanous related formin 1)
- BPTF (bromodomain PHD finger transcription factor)
- RPS14 (ribosomal protein S14)
- CKAP2 (cytoskeleton associated protein 2)
- XPO1 (exportin 1)
- TNFRSF10B (TNF receptor superfamily member 10b)
- RHEB (Ras homolog, mTORC1 binding)
- RPLP2 (ribosomal protein lateral stalk subunit P2)
- ATP2B1 (ATPase plasma membrane Ca2+ transporting 1)
- RABGEF1 (RAB guanine nucleotide exchange factor 1)
- IGF2BP2 (insulin like growth factor 2 mRNA binding protein 2)
- TSC22D2 (TSC22 domain family member 2)
- ZNF638 (zinc finger protein 638)
- RPL21 (ribosomal protein L21)
- ITGB1 (integrin subunit beta 1)
- TJP1 (tight junction protein 1)
- DSCAM (DS cell adhesion molecule)
- LUC7L3 (LUC7 like 3 pre-mRNA splicing factor)
- PRRC2C (proline rich coiled-coil 2C)
- SETD5 (SET domain containing 5)
- TRA2A (transformer 2 alpha homolog)
- KDM2A (lysine demethylase 2A)
- CDK8 (cyclin dependent kinase 8)
- JMY (junction mediating and regulatory protein, p53 cofactor)
- KIF5B (kinesin family member 5B)
- MAP1LC3B (microtubule associated protein 1 light chain 3 beta)
- LGR4 (leucine rich repeat containing G protein-coupled receptor 4)
- SYNE2 (spectrin repeat containing nuclear envelope protein 2)
- TUFT1 (tuftelin 1)
- ASAP1 (ArfGAP with SH3 domain, ankyrin repeat and PH domain 1)

Decreased expression (100):
TPT1 SLC45A4 CD55 LAMA4 ST3GAL1 SLC12A2 FTH1 B4GALT5 CYP3A5 NECTIN2 KRT18 PLAUR GMDS DIAPH2 ATP1B1 PTMA ACTN4 DDX5 TRIB1 LRRFIP1 SEPTIN9 ID1 NAALADL2 TRPS1 CCSER1
ABCC3 TMSB10 PTPN12 DGKH KLK10 MYH14 KRT8 KIAA0232 RAB7A EIF3H PTPRH ANXA2 EXOC4 PATJ LOC102724023 SULF2 CAPN8 THSD4 WNT2B MAML3 NF1 NPC1 USP54 SDC4 RNF213
TRAPPC9 LAMB3 TBC1D8 BAIAP2L1 B4GALNT3 NPSR1 HSPA5 PTPRK SMURF1 CD2AP PYGB PAQR5 WWC1 TMC5 SH3BP2 SEMA4B PCED1B NTSR1 PRELID2 S100P SDCBP SULT2B1 SLC38A1 CD59 CEACAM1
RAB10 PTPRF SLC20A2 MACC1 ITGA6 LRP8 MMP7 ITGB5 LPP SLC16A3 FA2H CTTNBP2NL MYO1E EPB41 TM4SF4 ASAP2 PAPSS2 ARHGEF38 MTAP ETV6 ANKRD10 UGT1A6 CAMKMT VPS37B ST3GAL4
